Gene set: CPC005 VCAP 24H-nalbuphine hydrochloride-10.0
Species: Homo sapiens
Database: Enrichr library LINCS L1000 Chem Pert
Set type: genes differentially expressed after treatment with a drug or compound
Resource: https://clue.io/

Up-regulated or higher (18):
- ALMS1 (ALMS1 centrosome and basal body associated protein)
- ANK1 (ankyrin 1)
- ARHGEF10 (Rho guanine nucleotide exchange factor 10)
- CACNA1I (calcium voltage-gated channel subunit alpha1 I)
- COX7A2 (cytochrome c oxidase subunit 7A2)
- CUL9 (cullin 9)
- FAM149B1 (family with sequence similarity 149 member B1)
- FOXF1 (forkhead box F1)
- HOXB8 (homeobox B8)
- HTR3A (5-hydroxytryptamine receptor 3A)
- ITGA8 (integrin subunit alpha 8)
- MSX1 (msh homeobox 1)
- NOX4 (NADPH oxidase 4)
- PRKCI (protein kinase C iota)
- RFX1 (regulatory factor X1)
- TBC1D9 (TBC1 domain family member 9)
- TBPL1 (TATA-box binding protein like 1)
- WASHC3 (WASH complex subunit 3)

Down-regulated or lower (9):
- BRCA2 (BRCA2 DNA repair associated)
- IFT81 (intraflagellar transport 81)
- PTGDR (prostaglandin D2 receptor)
- DNAH3 (dynein axonemal heavy chain 3)
- CDC14A (cell division cycle 14A)
- ACSBG1 (acyl-CoA synthetase bubblegum family member 1)
- DNAJC6 (DnaJ heat shock protein family (Hsp40) member C6)
- HLA-DRA (major histocompatibility complex, class II, DR alpha)
- ARSD (arylsulfatase D)
